levallorphan
Homo sapiens, Harmonizome dataset LINCS L1000 CMAP Chemical Perturbation Consensus Signatures

Set type: small molecule perturbation
Association: gene-small molecule associations by differential expression of gene following small molecule perturbation
Measurement: gene expression by L1000 assay

Increased expression (6):
MAMLD1 CD40 CASP2 FAIM SLC5A6 SETD4

Decreased expression (5):
- IKZF1 (IKAROS family zinc finger 1)
- CASP10 (caspase 10)
- SSBP2 (single stranded DNA binding protein 2)
- ST3GAL5 (ST3 beta-galactoside alpha-2,3-sialyltransferase 5)
- USP7 (ubiquitin specific peptidase 7)
